Organism: Homo sapiens
Source: Enrichr library LINCS L1000 Chem Pert
Set type: genes differentially expressed after treatment with a drug or compound
Resource: https://clue.io/

Up-regulated or higher (66):
ABLIM1, ALDH3A1, ARHGEF2, ASNS, BACE2, BZW2, CD55, CHI3L1, CLDN3, CRABP2, CSRP1, CXCL13, DEPTOR, EPRS1, ETV1, FABP5, FASN, FIS1, FN1, GDF15, GNAQ, GPNMB, GREM1, GSTA4, HMGCS1,
HMOX1, HOPX, IGFBP3, INHBA, IRS2, ISG20, KLF9, LAMP2, LDLR, MAPT, ME2, MFAP5, MLPH, MMP3, MSMO1, NTS, NUPR1, OAS1, PCK2, PHGDH, PLIN2, PRSS8, PYCR1, SCGB2A2, SERPINA3,
SHC1, SLC38A1, SLC5A6, SOX9, SPINT2, SQSTM1, TARS1, TFF1, TNC, TPD52L1, TRIB2, TSPAN13, VCAN, VEGFA, WARS1, XIST

Down-regulated or lower (56):
- ADI1 (acireductone dioxygenase 1)
- ANPEP (alanyl aminopeptidase, membrane)
- ASPN (asporin)
- AUTS2 (activator of transcription and developmental regulator AUTS2)
- C7 (complement C7)
- CAV1 (caveolin 1)
- CAV2 (caveolin 2)
- CCL4 (C-C motif chemokine ligand 4)
- CCT2 (chaperonin containing TCP1 subunit 2)
- CDA (cytidine deaminase)
- CDKN2A (cyclin dependent kinase inhibitor 2A)
- CEACAM6 (CEA cell adhesion molecule 6)
- CFI (complement factor I)
- CTTN (cortactin)
- DDX3Y (DEAD-box helicase 3 Y-linked)
- DMD (dystrophin)
- EFEMP1 (EGF-like fibulin extracellular matrix protein 1)
- EPHA3 (EPH receptor A3)
- FBLN1 (fibulin 1)
- FERMT1 (FERM domain containing kindlin 1)
- FEZ1 (fasciculation and elongation protein zeta 1)
- FGFR3 (fibroblast growth factor receptor 3)
- FHOD3 (formin homology 2 domain containing 3)
- FLRT2 (fibronectin leucine rich transmembrane protein 2)
- GAD1 (glutamate decarboxylase 1)
- GRWD1 (glutamate rich WD repeat containing 1)
- HOXA5 (homeobox A5)
- HOXB2 (homeobox B2)
- HOXB6 (homeobox B6)
- HOXB7 (homeobox B7)
- IGF1R (insulin like growth factor 1 receptor)
- JAG1 (jagged canonical Notch ligand 1)
- KDM5D (lysine demethylase 5D)
- KRT13 (keratin 13)
- MARCKS (myristoylated alanine rich protein kinase C substrate)
- MEIS2 (Meis homeobox 2)
- MSX1 (msh homeobox 1)
- MXRA5 (matrix remodeling associated 5)
- NEFH (neurofilament heavy chain)
- OLFM4 (olfactomedin 4)
- PIK3R1 (phosphoinositide-3-kinase regulatory subunit 1)
- PODXL (podocalyxin like)
- RAMP1 (receptor activity modifying protein 1)
- RARRES2 (retinoic acid receptor responder 2)
- RGS2 (regulator of G protein signaling 2)
- RPS4Y1 (ribosomal protein S4 Y-linked 1)
- SCML1 (Scm polycomb group protein like 1)
- SLIT2 (slit guidance ligand 2)
- SNX7 (sorting nexin 7)
- SORL1 (sortilin related receptor 1)
- TFPI2 (tissue factor pathway inhibitor 2)
- TPM1 (tropomyosin 1)
- TUSC3 (tumor suppressor candidate 3)
- VDAC1 (voltage dependent anion channel 1)
- VOPP1 (VOPP1 WW domain binding protein)
- ZIC1 (Zic family zinc finger 1)

Set: LJP007 A375 24H-NVP-BGJ398-10
